Gene list: Vitamin Apoptosis Increasing Trail GSE121093 1
Species: Homo sapiens
Database: Enrichr library RNAseq Automatic GEO Signatures Human
Study: GSE121093
Set type: genes differentially expressed between conditions of a GEO RNA-seq study

Up-regulated or higher (250):
ABCC3, ABCG2, ABHD4, ABL1, ADAM28, ADAMTS9, ADARB2, ADGRF5, AHI1, AKAP5, ALDH1A3, ANG, ANGPT1, ANK1, APOL6, AREG, ARHGEF4, ARHGEF5, ARHGEF6, ARL14, ARL4C, ARMC9, ARSI, ATN1, ATP5F1E,
AXIN2, B2M, B3GNT7, BDH2, BEND6, BMP4, BMPR2, BTN2A2, BTN3A2, C19orf33, C1QTNF1, C3, CABYR, CARD6, CARMIL1, CAST, CATSPERT, CCDC144BP, CCDC186, CCDC68, CCDC7, CD58, CDC25B, CDK15, CEMIP,
CIITA, CKB, CLDN11, CMBL, COL12A1, COL1A2, COL9A2, CPNE7, CREB3L2, CRISPLD2, CRPPA, CRYBG1, CSF1R, CSGALNACT1, CST7, CTD-3105H18.16, CTD-3138B18.4, CTSA, CX3CL1, CYP1B1, DAB2IP, DENND2B, DENND2D, DIO2, DNAH2,
DNMT3A, DOCK2, DTX3, EPCAM, EPHX1, ERAP2, EREG, F2RL3, FAS, FBXO27, FBXO43, FCGBP, FES, FN1, FNDC4, FZD7, GALC, GALNT5, GALNT6, GASK1B, GBP1, GBP3, GFPT2, GGT1, GOLGA8B,
GSTM2, GSTM4, GTF2IRD2, H6PD, HAS3, HCAR1, HDAC1, HIF1A, HKDC1, HLA-A, HLA-B, HLA-C, HLA-DMA, HLA-DMB, HLA-DPA1, HLA-DPB1, HLA-E, HLA-F, HMGN3, HOXB3, HRNR, HSPD1P11, IFI30, IL1R1, IL36R,
IQCE, IRAK3, IRF1, ITGA1, JCAD, JHY, KIAA1217, KIF13B, KITLG, KLRK1, KRT8, LACC1, LAMA3, LGR4, LIMS3, LITAF, LMTK3, LRRC15, LRRC37A4P, LTBP1, LTBP3, LTBP4, MAP6, MARVELD2, MATN2,
MCAM, MELTF, MKNK1, MX1, MYBL2, NAV1, NECAB3, NLRC5, NLRP2, NOL4L, NOSTRIN, NQO1, NR2C1, NUDT17, OAS2, PAK6, PARP10, PCDH9, PCDHB13, PCLO, PDE4B, PEDS1-UBE2V1, PHETA2, PHKB, PHYH,
PLA2R1, PLAAT5, PLD1, PLEKHA6, PLEKHA7, PLEKHG4, PLPP3, PLXNA1, PLXNB3, PLXND1, PPA2, PPARG, PPFIBP2, PRDM1, PROM2, PRR5L, PSMB10, PSMB8, PSMB9, PTGR1, PTPRM, PXK, RAD50, RARG, RASD1,
RBM47, RGN, RHOBTB3, RILPL1, RIPOR1, RNF144A, SAMD9L, SBNO2, SELPLG, SERPINA1, SH3PXD2A, SIPA1L1, SLC16A4, SMAD6, SNRNP27, SNTB2, SORL1, ST14, SUN3, SZT2, TAP1, TBC1D2, TEN1-CDK3, TGM2, TIMP3,
TMCO4, TMEM120A, TMEM184B, TMT1A, TNC, TNFSF10, TNIK, TP63, TPM2, TRIB2, TRIM16, TRIOBP, TSPAN10, TTC39C, TTLL3, UNC13B, VIPR1, WT1, XAF1, ZC2HC1A, ZC3H12A, ZCCHC24, ZFP36L2, ZNF217, ZNF783

Down-regulated or lower (250):
AAMP ABCE1 AC013264.1 ADGRV1 ADM AHCY AK2 ALDOA ALKBH5 ANKRD33B ANKRD37 ARFGEF3 ARHGAP29 ARPC4 ARRDC3 ATP5F1A ATP5MC1 ATP5MJ ATP5MK BAGE2 BCCIP BNIP3 BNIP3L BRK1 BZW1
BZW1P2 BZW2 C1QBP CBX1 CCDC190 CCNB1IP1 CCND1 CCT3 CCT5 CCT6A CCT7 CCT8 CD83 CEBPG CELF2 CKS1B CLIC5 COL8A1 COX5B COX6C COX7B DDX18 DDX21 DIPK2A DKK1
DNAH11 DNAJC5 DUT EGLN1 EGLN3 EIF2S2 EIF3B EIF3D EIF3E EIF3L ENO2 ENPP4 ENY2 EPOP ERRFI1 ETS2 FAM107B FAM120AOS FAM135A FAM162A FAM89A FAT3 FEN1 FIGNL1 FLRT2
FZD3 GBE1 GCSH GEMIN4 GINS2 GMPR GPX1 GRPEL1 GSTT2 H2AC12 H2AC4 H2BC1 H2BC12 H2BC14 H2BC3 H2BC5 H2BC6 H3C1 H4C11 H4C2 H4C3 H4C8 HAUS1 HILPDA HK2
HNRNPA1 HOMER1 HOXB9 HPRT1 HSPD1 IARS1 IL11 IL1RAPL1 IL7R IMP4 IMPDH2 INSIG2 IPMK JADE3 JPT2 KDM3A KDM7A KLF4 KLHL15 LDHA LRP4 LRRC20 LSM6 MAD2L1 MAGOH
MAK16 MAP2K1 MAP3K15 MCL1 MEMO1 MIMS1 MIX23 MRGBP MRPS18B MTA2 MTND1P23 NCAPG2 NDRG1 NDUFAF4 NDUFB9 NDUFS4 NIPA1 NLK NME1 NOL11 NRG1 NRSN1 OTULINL OXSR1 P4HA1
PAK1IP1 PAM PAWR PDK1 PDRG1 PES1 PFDN2 PFKFB3 PFKP PFN1 PGAM1 PGK1 PIGA PLAT PLOD2 POFUT4 POLR1B POLR2C POLR3G POMP POP1 PPAT PPFIA4 PPIA PPME1
PRKAR2B PSMD13 PSMD2 PTDSS1 R3HCC1L RBM17 RHPN2 RIMS2 RLF RMND5A RNMT RP11-234B24.6 RP11-298I3.5 RP11-343C2.11 RP11-425L10.1 RP11-466H18.1 RPL10 RPL18A RPL27 RPL30 RPL37A RPL41 RPL7 RPS16 RPS18
RPS20 RPS21 RPS3 RPS6 RPS7 RRAS2 RSAD2 RSL24D1 SAMTOR SDHAF3 SEC61G SEMA3F SINHCAF SLBP SLC1A5 SLC7A2 SLIRP SMARCC1 SMS SNAPC1 SNRNP40 SNRPD1 SNRPE SNX25 SPG21
TAF5 TARS1 TCEA1 TFAM TFRC TLR4 TMEM14B TNFSF18 TPI1 TSR1 UAP1 UCK2 VEGFA VLDLR VRK1 WASF3 WDR3 WDR54 XRCC5 YARS1 YES1 ZMYND8 ZNF146 ZNF367 ZNF473
